Gene list: CPC006 HCC515 6H-ag14361-25.0
Species: Homo sapiens
Database: Enrichr library LINCS L1000 Chem Pert
Set type: genes differentially expressed after treatment with a drug or compound
Resource: https://clue.io/

Up-regulated or higher (66):
- ABCA6 (ATP binding cassette subfamily A member 6)
- AIMP2 (aminoacyl tRNA synthetase complex interacting multifunctional protein 2)
- AKR1C3 (aldo-keto reductase family 1 member C3)
- AMDHD2 (amidohydrolase domain containing 2)
- ASMT (acetylserotonin O-methyltransferase)
- ATP6V0E1 (ATPase H+ transporting V0 subunit e1)
- ATRX (ATRX chromatin remodeler)
- BTBD7 (BTB domain containing 7)
- CAPG (capping actin protein, gelsolin like)
- CCND3 (cyclin D3)
- CEACAM3 (CEA cell adhesion molecule 3)
- CEP76 (centrosomal protein 76)
- CLCNKB (chloride voltage-gated channel Kb)
- CPD (carboxypeptidase D)
- CREB1 (cAMP responsive element binding protein 1)
- DCAF11 (DDB1 and CUL4 associated factor 11)
- DECR2 (2,4-dienoyl-CoA reductase 2)
- DEFB1 (defensin beta 1)
- DNAJC22 (DnaJ heat shock protein family (Hsp40) member C22)
- DRD1 (dopamine receptor D1)
- ENDOU (endonuclease, poly(U) specific)
- EPCIP (exosomal polycystin 1 interacting protein)
- FAIM (Fas apoptotic inhibitory molecule)
- FLNA (filamin A)
- GGCX (gamma-glutamyl carboxylase)
- GH1 (growth hormone 1)
- HMBS (hydroxymethylbilane synthase)
- HSPB6 (heat shock protein family B (small) member 6)
- HUNK (hormonally up-regulated Neu-associated kinase)
- HUS1 (HUS1 checkpoint clamp component)
- ICAM2 (intercellular adhesion molecule 2)
- IFNA2 (interferon alpha 2)
- IFT81 (intraflagellar transport 81)
- IGHM (immunoglobulin heavy constant mu)
- IMPG1 (interphotoreceptor matrix proteoglycan 1)
- ITCH (itchy E3 ubiquitin protein ligase)
- ITGA2B (integrin subunit alpha 2b)
- ITGB1BP1 (integrin subunit beta 1 binding protein 1)
- ITGB4 (integrin subunit beta 4)
- KATNA1 (katanin catalytic subunit A1)
- KAZN (kazrin, periplakin interacting protein)
- KCND3 (potassium voltage-gated channel subfamily D member 3)
- KCNH4 (potassium voltage-gated channel subfamily H member 4)
- KRT31 (keratin 31)
- LAMB4 (laminin subunit beta 4)
- LHCGR (luteinizing hormone/choriogonadotropin receptor)
- LRBA (LPS responsive beige-like anchor protein)
- MIR9-1HG (MIR9-1 host gene)
- NALF2 (NALCN channel auxiliary factor 2)
- NOS2 (nitric oxide synthase 2)
- NR0B1 (nuclear receptor subfamily 0 group B member 1)
- NR0B2 (nuclear receptor subfamily 0 group B member 2)
- NR3C1 (nuclear receptor subfamily 3 group C member 1)
- NR3C2 (nuclear receptor subfamily 3 group C member 2)
- NUPR1 (nuclear protein 1, transcriptional regulator)
- P2RY13 (purinergic receptor P2Y13)
- PAX4 (paired box 4)
- PCLAF (PCNA clamp associated factor)
- PIH1D1 (PIH1 domain containing 1)
- PLCE1 (phospholipase C epsilon 1)
- PPP2R5D (protein phosphatase 2 regulatory subunit B'delta)
- SLC26A1 (solute carrier family 26 member 1)
- SMNDC1 (survival motor neuron domain containing 1)
- SPIDR (scaffold protein involved in DNA repair)
- TBC1D1 (TBC1 domain family member 1)
- ZNF91 (zinc finger protein 91)

Down-regulated or lower (64):
ABR, ACTN2, ADAM11, ALDH1L1, APRT, ARHGAP25, ARL3, ARPP19, AURKA, BABAM2, BBS4, BCAT2, BECN1, C3, C5, CADM4, CCDC81, CCKBR, CCR2, CETN1, CHIC2, CLEC16A, COG2, COL4A3, DEGS1,
DNAAF2, DYRK1B, EGFL6, EGFR, EIF4A1, EML3, ENTREP3, FZD2, GABRA4, GARRE1, GRAMD1C, GRIK1, H2BC8, HEG1, HFE, HSPH1, IGF2R, KIAA0040, KLHL21, MELK, PAGR1, PPID, PSMA7, PVRIG, RBPJ,
RECK, RFC2, RNH1, RPIA, RRN3, SLC19A4P, SMYD3, SPOCK3, SQOR, STAT5B, TLCD3A, TP53BP1, ZNF175, ZNF586
